Pirinixic Acid-364 mg/kg in CMC-Rat-Liver-1d
Rattus norvegicus, Enrichr library DrugMatrix

Set type: genes differentially expressed in rat or human cells and tissues after a compound
Resource: https://ntp.niehs.nih.gov/drugmatrix/

Up-regulated or higher (316):
Hacd2 Acaa2 Psma6 C1qbp Rps10 Vdac2 Apeh Adtrp Mrps12 Anapc5 Wdr18 Cpt1b Cyp2e1 Cyp51 Mfn2 Acads Mrpl30 Phb2 Dctpp1 Cox5a Hadh RGD1563521 Psmc2 Pgp Ndufb7
Ces1c Eef1b2 Slc16a1 Rbm8a RGD1564906 Stmn1 Oplah Dph3 Cmbl Acaa1b Rrm1 Sumo3 Mrpl43 Cox7b Pdk4 Tubb5 Mrpl28 Mrpl45 Abcd3 Mrpl17 Rps5 Rpl23 Rad23b Mrps7 Mlycd
Rps3a Lhpp Haus4 Rps19 Decr1 Ndufaf8 Rpsa Arhgap11a Adh1c Psmc4 Pgrmc2 Cox7a2l Psmd3 Hikeshi Rpl39 Npepl1 Amfr Atp5f1d Ppcs Usp5 UGT1A6 Esd Ndufa3 Micos10 Cacna2d3
Ybx1 Fbxo9 Pdcd2 Atp5f1a Ei24 Coq9 Samm50 Mbd3 Rexo2 Lamtor4 Rps15 LOC364802 Tprg1l Ppdpf Lypla2 Ptpa Coq3 Dohh Gys2 Timm13 Rpl35a Hspe1 Ephx2 Cope Cenpt
Spc24 Pacc1 Cpt2 Acsl1 Mif Dynll2 Mrpl11 Atp5f1c Lrpprc Me1 Cidea Pgam1 Acbd6 Nme2 Nsmce1 Bcas2 Slc25a20 Uqcrc2 Psmc5 Clu Rack1 Suclg1 Pigr Pccb Osgin1
Hmgn1 Pxmp4 Fads2 Smpd1 Eif3g Eci3 LOC120102456 Mecr Fam98a Apoe Ola1 Vnn1 Eef1g Hacl1 Ldhal1 RGD1561181 Fads1 Fth1 Psma4 Timm10b Mterf4 Plekhb1 Eif3h Enc1 Gpat4
Kifc1 Swi5 Ndufb5 Fcgrt Snrpel1 Ttn Gars1 Rpl29 Rpl32 Nit1 Sgta Gckr Emc10 Mrps30 Ndufv2 Vdac3 Slc25a30 Rps17 Chkb Coq7 Cisd1 Napa Slc25a3 Ran Nr1h3
Pop5 Glrx3 Slc34a2 Rps11 Chpt1 Prph Btf3 Mgmt Nomo1 Timm8a1 Rps20 Fabp7 Psmd13 Itpa Itih3 Aldh3a2 Rbis Prdx1 Immt Irak1 Adsl Psmg1 Mrpl18 Ldha Mrps33
Tfam Rbbp7 Rpl10a Snw1 Fam32a Xpo7 Psmb3 Pklr Rpl21 Ybx3 Pitpnb Chchd3 Rpl12 Tgm2 Psmb7 Nubp1 Ndufa5 Dnajc9 Phlda3 Xylb Atp5pb Dhdds Cisd3 Grhpr Acadvl
Nedd8 Ibsp Chchd6 Cpt1a Mdh2 Rps8 Tubb4b Raly Pex11a Stard10 Uqcrh Tspan31 Timm21 Trappc1 RGD1565157 Psmb4 Cnpy4 Atp5po Tmem14c Hspa8 Ndufs7 Sorbs1 Pmpca Acsl3 Fabp1
Slc22a7 Psma5 Pgk1 Abcf1 Adi1 Eif4a1 Ehhadh Haus7 Crat Msrb1 Sod1 Nudt7 Cct2 Tmed9 Mrto4 Psmd6 Psmd4 Lactb2 Cbs Guk1 Alkbh3 Rnps1 Acy1 Tcp1 Cdk1
Tuba1b Eef2 Retsat Cdca8 Yars1 Mogs Nme1 Psmc1 Clpx Acat1 Use1 Crot Exosc4 Arpin Wdr83os Acsl4 Cops4 Etfb Mcrip2 Lsm5 Hsd17b10 Psmd2 Tpt1 Acox1 Mrpl27
Dgat1 Acadl Cfl1 Aig1 Mpst Calm3 Pnpla2 Mrpl15 Hadhb Pemt Rps6 Acadm Urod Urah Ncln Glul

Down-regulated or lower (284):
A2m, Aadac, Abca8a, Abcb11, Abhd14b, Abhd8, Abi1, Acly, Adhfe1, Adora3, Auh, Akr1c14, Akr1d1, Akr7a3, Alb, Alcam, Aldh6a1, Amacr, Ammecr1l, Ang, Apcs, Apoa1, Apoa2, Apoa5, Apoc1,
Araf, Arap1, Arhgef19, Asgr2, Asic3, Tat, Atp5mc3, Avpr1a, Azgp1, Baat, Bet1, Bkgd, Bri3, Bsg, C2, C3, C4bpa, C4bpb, C9, Ca3, Ca5a, Canx, Cavin3, Ccdc126, Ccl6,
Cd302, Cd74, Cdc50a, Cdh1, Cdo1, Cept1, Cfi, Clp1, Cmpk1, Comt, Copa, Cp, Cpb2, Cpn1, Crem, Cstb, Cth, Ctsc, Ctsl, Cxcl12, Cyb5a, Cyp1a2, Cyp2a2, Cyp2c11, Cyp2c22,
Cyp2c6, Cyp2f4, Cyp3a18, Cyp3a23-3a1, Cyp4f6, Cyp7a1, Dcxr, Ddc, Dgat2, Dhtkd1, Dio1, Dnase1l3, Uox, Dpyd, Dpys, Dram2, Dstn, Ece1, Echs1, Emc3, Enpep, Ephx1, Erlin1, Ethe1, F10,
F5, Fasn, Fcna, Fetub, Fgb, Fkbp11, Fmo5, Fndc3a, Ftcd, Gamt, Gbe1, Gc, Gdi2, Glod5, Gls2, Glyatl2, Gnmt, Gnpnat1, Grpel1, Gsta2, Gstm1, Gsta3, Gusb, Haao, Hao2, Hmga2,
Hnrnpk, Hp, Hprt1, Hrg, HSD3B, Hspa5, Icam1, Inmt, Insig2, Isca2, Itih4, Kcna2, Kdelr2, Khk, Pnp, Klkb1, Kmo, Lamp2, Lcat, Ldhd, LOC120101643, LOC679725, Lrp1, Mal2, Manf,
Maob, Map2k5, Marchf6, Mat1a, Mat2b, Mcee, Mgat4b, Mgst1, Mpc1, Mrpl9, Mrps5, Msmo1, Mtarc2, Myh9, Ndfip1, Ndufb11, Ndufb8, Nfib, Nipsnap1, Nipsnap3a, Nit2, Nnt, Nrep, Nt5e, Nudt4,
Nupr1, Oaf, Oas1k, Orm1, Otc, P4hb, Pabir1, Pah, Papss2, Pbld1, Pck1, Pdia4, Pdia5, Pecr, Pgap6, Pgrmc1, Pkdcc, Plg, Polg2, Pon2, Popdc2, Ppa1, Ppp1r3c, Prdx4, Prkd3,
Prodh1, Rab11a, Rab29, Rarres2, Rbp1, Rcl1, Rdh11, RGD1565889, Rida, Rnase4, Rpl10, RT1-Da, Sar1b, Sc5d, Scp2, Sdc2, Sdf2l1, Sds, Sec11a, Sec22b, Sec23b, Selenof, Selenop, Selenow, Serp1,
Serpina10, Serpina11, Serpina3c, Serpina3m, Serpina3n, Serpind1, Serping1, Sert1, Shmt2, Slc10a1, Slc19a2, Slc37a4, Slc39a8, Slc40a1, Slco2b1, Smad5, Smim14, Sparc, Spcs3, Spp2, Srd5a1, Stac3, Stat2, Stat3, Sult1a1,
SULT1C1, Sult1e1, Sult2a1, Tacr1, Tln2, Tm9sf2, Tmed2, Tmed7, Tmem176a, Tmem205, Tmem256, Tram1, Trpm7, Tsc22d1, Tsku, Tspan12, Tst, Tyrobp, Ube2b, Ubl3, Ugdh, Ugp2, Ugt2b15, Uso1, Vegfa,
Vkorc1, Vps51, Vtn, Wfdc2, Yipf1, Yrdc, Zfand6, Zfp36l1
